Organism: Mus musculus
Source: Enrichr library RNAseq Automatic GEO Signatures Mouse
Set type: genes differentially expressed between conditions of a GEO RNA-seq study

Up-regulated or higher (248):
2510002D24Rik, A930004D18Rik, AA986860, Abca4, Abcb1a, Abcb7, Abcc3, Abcc5, Acsl5, Adi1, AI467606, AI606181, Aifm1, AIM1, Akr1c12, Akr1c13, Akr1c19, Anln, Anxa4, Anxa9, Arhgap40, Arhgef5, Asxl2, Atad1, Atf6,
Atp13a1, Atp2a2, Atxn7l1, B4galnt1, Bace1, Bcar3, Bicdl1, Cables2, Cadm1, Carnmt1, Cav2, Cavin2, Cd2ap, Cdc42se1, Cdk3, Celf2, Cenpv, Cep170b, Cers2, Chek1, Chka, Chmp6, Chuk, Ciart, Cmtm4,
Cobl, Coro2a, Cox15, Crls1, Csgalnact2, Cth, Cyb561a3, Cyb5a, Cyp3a13, Dclre1a, Dennd2d, Dgkz, Dhh, Dqx1, Ebp, Eed, Eeig1, Eepd1, Ei24, Eif5, Elovl7, Eno1, Erln, Esrp2, Etv3,
Exoc6, Exph5, Eya2, Ezr, Fabp2, Fam110c, Fam177a, Fam177a2, Fam241a, Fbxo22, Fem1b, Fkbp1a, Fmr1, Foxa1, Foxq1, Frat2, Frmd4b, Frrs1, Gan, Gcnt3, Gipc2, Gk, Gm10288, Gm15280, Gm16867,
Gnptab, Gsto1, H2aj, H2bc21, Hddc2, Hgfac, Hnrnpul2, Hprt1, Id2, Ide, Ikbkg, Il15, Il18rap, Il20rb, Inpp4b, Ipmk, Irak1, Itga2, Itpripl2, Itsn2, Ivd, Kif23, Kitl, L2hgdh, Larp1b,
Las1l, Lasp1, Lcor, Limd1, Lmbr1, Lrba, Macir, Madd, Mark2, Mboat1, Mbtps2, Mia2, Mid1ip1, Mpzl2, Mrc1, Msl2, Mtmr10, Myo7a, Nceh1, Nfe2l2, Nol4l, Npm3, Nr3c2, Nt5c2, Nudt8,
Optn, Oxsr1, Patl1, Pcsk6, Pdha1, Pfkfb2, Pgd, Phf6, Pkhd1, Pla2g4a, Plekhh1, Plpp2, Porcn, Prdx1, Prdx3, Prkab1, Psat1, Psg17, Rab38, Ralgapb, Rasgrp3, Rassf6, Rbm3, Rfk, Rilpl2,
Rnf141, Rnf183, RP24-560O24.2, Rp9, Rpl14, Rpl14-ps1, Rpl29, Rpl34, Rps12-ps9, Rps15a-ps7, Rps6ka4, Rundc3b, Sacm1l, Sap30, Sc5d, Sh2d4a, Sh3d19, Slc1a5, Slc2a4rg-ps, Slc35e3, Slc38a2, Slc3a2, Slc48a1, Slc67a1, Slc7a11,
Slk, Smim15, Snx15, Sptlc2, St3gal6, Syncrip, Syngr2, Sypl1, Syt8, Taf1d, Tbl1x, Me1, Tfcp2l1, Tigit, Tjp2, Tm9sf3, Tmem238, Tmem79, Tmt1b, Tnfaip8l1, Tnni2, Togaram1, Tpd52, Tpd52l1, Trib3,
Tspan8, Ttc14, Ttc39b, Ttc7, Tuba4a, Twf1, Uap1l1, Ube2a, Ubl4a, Ubxn2a, Ugdh, Usp53, Usp6nl, Utp14a, Vamp8, Vars1, Vps35, Xiap, Xpot, Yipf6, Zdhhc3, Zfp91, Zrsr2

Down-regulated or lower (250):
En1, Hoxa6, Cacng7, Hoxa5, Tmcc2, Syt11, Pax3, Fgf7, Wipf3, Hoxb9, BC034090, Col5a1, Macroh2a2, Flrt2, Pitx2, Tgfb2, Wnt10b, Plcb4, Nxpe4, Zic5, Gm8615, Chst11, Col9a2, Elfn1, 5730596B20Rik,
Ebf3, Hdgfl3, Hoxa4, Coch, Adamtsl1, Hoxb8, Rps3a2, Tfap2e, Dab2, Pax1, Npr1, Sema3d, Mest, Hoxa11, Gm9913, Fam171b, Tox3, Qpct, Lrrc75b, Usp29, Armcx4, Bcl11a, Sfrp2, Hoxc10, Wt1,
Usp13, Clec7a, Phlda3, Cap2, Dmbx1, Hoxa9, Rhoc, Gpx7, Shank3, Armcx2, Tceal3, Tyro3, Capza1-ps1, Nefm, Tro, Hoxc12, Slc5a5, Sema4c, Emid1, Lhx2, Gxylt2, Gpr162, Il1rap, Arhgap28, Tnfrsf19,
Frem2, Ncam1, Nav1, Sfrp1, Tns1, Gabra1, Msx2, Rcn1, Heg1, Slc43a1, Slc41a2, Msi1, Dpysl3, Nrp1, Dennd2a, Sall1, Popdc1, Mxra7, Adgrl4, Gata3, Rassf2, Smoc2, Tnik, Mamdc2, Hoxc13,
Spata18, Bend5, Sall3, Hip1, Arhgdib, Foxl1, Rbm46, Pde4b, Hoxc8, Hoxa3, Scube3, Dmrta2, Barx1, Nrep, Zcchc3, Gng2, Esx1, Brsk1, Pnma2, Mtcl3, Rcn3, Hand2, Dsc2, Usp51, Arxes2,
Cnpy1, Arnt2, Ddx25, Hoxb4, Pard6g, Fkbp10, Sulf2, Acsl6, Sp8, Hoxd13, Asxl3, Tbx18, Hck, S100pbp, Hoxc11, Nckap5l, Hoxa7, Zic2, Myl9, Itga9, Ptprq, Mpped2, Dmrt2, Clip3, Limd2,
Hectd2, Raet1d, Vax2, Emx2, Mmp2, Prrg3, Bhlhb9, Raver2, Pde8a, Fam237b, Hoxd8, Jazf1, Kdelr3, Ddx43, Rpl34-ps1, Gm2237, Tgfb1i1, Tbx20, Fbn1, Zdbf2, Gypc, Armcx3, 1500009L16Rik, Tceal8, Adgrv1,
Wnk3, Rps15a-ps8, Gpr173, Gm15573, Sgce, Plekhg1, Hoxb5, Flt1, Rasl11a, Hspb1, Olr1, Sirpa, Cyp1b1, Megf10, Grb10, Ecel1, Foxc2, Peg3, Sp6, Trps1, Itga5, Rps13-ps1, Lrch2, Tal1, Hhip,
Tbx3, Igf2bp3, Spry3, Zfp583, Lancl3, Fsd1, Sparc, Gbx2, Nptx1, Dync1i1, Gfpt2, Hoxb6, Gm266, Cand2, Fndc3c1, Peg10, Gas6, Fgfr1, Pitx1, Arhgap31, Speg, Hoxa10, Gpr161, Gpnmb, Snrpn,
Hoxc9, Alx1, Dipk2a, Cyria, Hs3st3a1, P3h4, Peg12, Rps6ka6, Mark1, Hoxd9, Trp53i11, Vash2, Evc2, Hoxa2, Cyp2j6, Slc38a4, Lhx9, Glipr2, Cma1, Rftn1, Rps3a3, Timp3, Obsl1, Mmp23, Hoxb7

Gene list: Epigenomic Non-Small-Cell Nsclc Eed GSE61190 1
Study: GSE61190
